# BRD-K08109215_I-BET_HA1E_24_h_1.11_um

Organism: Homo sapiens
Source: Harmonizome dataset LINCS L1000 CMAP Signatures of Differentially Expressed Genes for Small Molecules
Set type: small molecule perturbation
Association: gene-small molecule associations by differential expression of gene following small molecule perturbation
Measurement: gene expression by L1000 assay

Increased expression (55):
- 1060P11.3
- ADH1B (alcohol dehydrogenase 1B (class I), beta polypeptide)
- AKR1C1 (aldo-keto reductase family 1 member C1)
- AKR1C2 (aldo-keto reductase family 1 member C2)
- AKR1C3 (aldo-keto reductase family 1 member C3)
- ASS1 (argininosuccinate synthase 1)
- CACNA2D2 (calcium voltage-gated channel auxiliary subunit alpha2delta 2)
- CASP10 (caspase 10)
- CAV1 (caveolin 1)
- CD24 (CD24 molecule)
- CD36 (CD36 molecule (CD36 blood group))
- CHST15 (carbohydrate sulfotransferase 15)
- CITED2 (Cbp/p300 interacting transactivator with ED-rich tail 2)
- CYBA (cytochrome b-245 alpha chain)
- DLK1 (delta like non-canonical Notch ligand 1)
- DSP (desmoplakin)
- FABP4 (fatty acid binding protein 4)
- FYN (FYN proto-oncogene, Src family tyrosine kinase)
- GATA3 (GATA binding protein 3)
- GOLGA8H (golgin A8 family member H)
- H1-2 (H1.2 linker histone, cluster member)
- H2AC6 (H2A clustered histone 6)
- H2BC12 (H2B clustered histone 12)
- H2BC5 (H2B clustered histone 5)
- HEBP1 (heme binding protein 1)
- HOXA5 (homeobox A5)
- ISYNA1 (inositol-3-phosphate synthase 1)
- JAK1 (Janus kinase 1)
- KIF2C (kinesin family member 2C)
- KLF4 (KLF transcription factor 4)
- LCN2 (lipocalin 2)
- MAN1A1 (mannosidase alpha class 1A member 1)
- MYH10 (myosin heavy chain 10)
- NID2 (nidogen 2)
- NQO1 (NAD(P)H quinone dehydrogenase 1)
- NR4A2 (nuclear receptor subfamily 4 group A member 2)
- ORM1 (orosomucoid 1)
- PKP2 (plakophilin 2)
- PLXNC1 (plexin C1)
- PRG2 (proteoglycan 2, pro eosinophil major basic protein)
- PRKAR2B (protein kinase cAMP-dependent type II regulatory subunit beta)
- PTGS1 (prostaglandin-endoperoxide synthase 1)
- REC8 (REC8 meiotic cohesin complex component)
- RTN3 (reticulon 3)
- SCGB2A1 (secretoglobin family 2A member 1)
- SELENOP (selenoprotein P)
- SF1 (splicing factor 1)
- SPON1 (spondin 1)
- STAT3 (signal transducer and activator of transcription 3)
- STXBP1 (syntaxin binding protein 1)
- SUPV3L1 (Suv3 like RNA helicase)
- TXNRD1 (thioredoxin reductase 1)
- UCHL1 (ubiquitin C-terminal hydrolase L1)
- VNN1 (vanin 1)
- XIST (X inactive specific transcript)

Decreased expression (64):
ACTG2, ADGRG1, ANPEP, AQP3, ARHGDIB, ATP13A3, AUTS2, C1orf116, CBR3, CCL18, CCL2, CD163, CD3D, COL3A1, CRYAB, CXCL10, CXCL14, CXCL9, CYTH1, EDN1, EGF, FABP5, FABP7, FOLH1, FOSL1,
GBP1, GBP2, HMGCS1, HOPX, ICAM1, IFRD2, IGFBP3, IGHM, IGL, IGLJ3, ISG20, KRT17, LIMCH1, LOX, NFKBIA, PDLIM5, PKIG, PLTP, PRKCA, PSMB8, PYCR1, RAB25, RHOBTB3, S100A10, SCD,
SH3YL1, SLAMF8, SLC1A3, SLC4A4, SPRY2, TM4SF1, TMPRSS2, TPM1, TPM4, TRBC1, VEGFA, WDR1, XBP1, XPO7
